NEUROG1 OE HUMAN GSE18296 CREEDSID GENE 1426 UP
Homo sapiens, ChEA3 benchmark signatures

Content: genes that go up after a single transcription factor is knocked out, knocked down or overexpressed (GEO study)

Genes (261):
SNORD116-18, AK5, NBEA, AQP1, PEG10, CHDH, SHROOM3, SERPINF1, ZNF300, GPSM2, STK32B, SYNE3, FRMD4B, FIGNL1, RAD51, RALGPS2, SCFD2, IGFBP2, SNORD20, PM20D2, PDGFRA, H4C4, MTARC1, PTN, ZFHX4,
EMCN, BMP2, TSPAN15, EMILIN2, FZD3, MCOLN3, VIPR1, SCG2, PRSS12, H2BC3, SNORA20, SLC12A6, NFIA, FADS2, RNU5A-1, TFAP2A, H1-3, LIPG, GPRIN3, SNORD59A, IFITM1, PDGFD, ACOX2, RIPOR2, MEST,
ERRFI1, H2AC14, ST6GALNAC5, EPHA3, PBX1, H4C6, PRXL2A, DNER, PDE3B, ISLR, SNORD77, TMTC1, GAS2, RNU5E-1, TSHZ1, SLC5A3, NFIB, CHN2, GLCCI1, SIX1, SPHKAP, SCML2, DUSP19, SPRY2, FAM171B,
GRPR, CCBE1, FRZB, BOC, LIX1, SNORD116-6, SHC4, TBC1D8, CADPS, RNU5F-1, SEMA3E, FABP3, SNORD82, IL18, MTARC2, LMBRD2, HMGCLL1, MIR9-2HG, CPED1, RNF125, TMEFF2, AMZ2P1, H2AC25, NR0B1, NES,
RSPO2, ZYG11A, ODAD2, PXYLP1, PRKG1, GRIN3A, PDE1C, ATXN1, SLC38A4, MKX, NEFM, MIR29A, ASS1, AKAP7, SERTAD4, ZNF114, ZNF345, CYSLTR2, SLC7A2, SNORA5A, MAMLD1, LMO7, KHDRBS3, CGNL1, CKB,
DGKE, DCLK2, H2BC7, MMP1, RTN4RL1, TIMP3, CYTH3, TACR1, TEX36, STN1, LGR5, ARL9, CLU, FGF5, ARHGAP29, SLCO2A1, FREM2, LPAR1, PRKAR2B, MMP3, NPAS3, GEM, BDKRB1, NETO2, JPH1,
MEF2C, ADCY10P1, DLX2, GSTM2, MRPS6, ARHGEF3, GBP2, CPA4, SLCO5A1, TRPC4, CHSY3, INPP4B, MEIS1, TPBG, HSPB7, IGSF9B, SLC16A4, AP1S3, GBP5, ALK, ADAMTS3, PTPRM, LIFR, CD9, ISL1,
DPY19L2, PCDH18, SYDE2, RBM24, MIR99AHG, LINGO2, PRRX1, CHRDL1, CDH3, SLK, FGF9, HTATIP2, ACBD7, SERPINB5, NETO1, GNA14, PPP2R5A, ATOH8, ZNF804A, RNF150, GRIA1, DLX1, SEMA3A, MSX2, S100A4,
PAM, DKK1, TFAP2C, HPSE, ST6GALNAC3, HMGN5, EPHA4, FGD4, SEMA3C, CMAHP, BMP5, PODXL, NOG, PITPNC1, SORL1, COL3A1, RNU5D-1, ISYNA1, EDN1, DOK5, SLC25A19, MFAP4, GFRA1, TMTC2, GKAP1,
VSNL1, NIBAN1, PCDH7, H3C1, FSD2, LRRN3, CITED1, PRKACB, SIPA1L2, PGF, KCNK1, ACAT2, CAVIN2, GRIA4, HPDL, ADGRG6, MTFR2, RGS7, EGLN3, IL17RB, GREM2, NYNRIN, SGK1, BST1, CREB3L4,
SERPINB7, FAM161A, CPS1, TMEM47, LZTS1, CHRM3, ETV1, DOCK11, RCOR2, PLS1, TTC28
